Organism: Homo sapiens
Source: Enrichr library LINCS L1000 Chem Pert
Set type: genes differentially expressed after treatment with a drug or compound
Resource: https://clue.io/

Up-regulated or higher (158):
AAGAB, ABCB6, ACD, ACOX1, ADGRG1, AKAP13, ALG8, APMAP, ASB4, BICD2, BNIP3, BRD3OS, BTF3P11, CAD, CAST, CBFA2T2, CBLB, CCDC30, CCND2, CDC14B, CDH3, CDK7, CEBPZ, CEP76, CHRDL1,
COPS7B, COPS8, CPD, CPOX, CTTN, DECR2, DEFB1, DLGAP4, DNMT1, DTNA, EI24, ENPP1, EPHX2, ETV2, FBXO24, FGFR4, FSD1, FZR1, GFUS, GOLT1B, GTPBP8, H2BC8, HAVCR1, HDGFL3, HLA-DRA,
HNRNPR, HSPA1L, HTATIP2, IER3, IFT81, IGHM, IGHMBP2, IL16, IL22RA1, IMPDH1, IMPG1, INPP5B, IQCH, IQGAP1, IQSEC3, IRS4, ITGB1BP1, ITIH4, ITPK1, ITSN1, JAG2, KCNC3, KCND3, KCNJ5, KCNQ2,
KLHL26, LAMA2, LGI2, LGR4, LHCGR, LMNB2, LMO4, LMX1B, LSM14A, MAP7D3, MARS1, MCTP1, MLEC, MOG, MPP3, MPZL1, MSX1, MTMR4, NASP, NCAPD2, NFKBIB, NOTCH1, NPEPL1, NPM1, NPY,
NRIP3, NRXN2, OAT, OPTN, OR10J1, OSBPL7, P2RY13, PDE4DIP, PDE6G, PHKA1, PKLR, PLPBP, PLPP3, PMS2P1, POGLUT2, PPFIBP2, PPIA, PPID, PRAF2, PRDM10, PRDM16, PROM1, PRR14, PRR16, PTMA,
PTPN13, RBKS, REEP4, RELB, RIPOR1, RPAIN, RTN3, SFRP1, SLC25A4, SMPD1, SNX11, SYTL2, TAF1D, TAPBPL, TAX1BP1, TBC1D1, TBX10, TCP10L3, TCP11L1, TIMP3, TJAP1, TM4SF1, TM6SF1, TMEM106C, TOMM34,
UCP3, USP15, WSB1, XPNPEP1, YME1L1, ZBTB24, ZFAND5, ZNF10

Down-regulated or lower (89):
NOSIP CFLAR CLPP ATP6V1D CD86 DNAAF2 DLEC1 TFDP1 DENR GOLGB1 FAM163A TMEM267 CPNE6 CRNN NUP133 CIB2 ATP6V1F CENPM KDELR2 CGREF1 CPS1-IT1 EPOR URI1 GSK3A ATF4
AP1M2 PTGS1 BTN2A3P PVRIG COPE ZNF862 UTP25 CORIN CEBPE ZNF91 ERG CD6 ABHD5 GHITM F11R DICER1 BCAT1 TOR1A ESS2 BTC SLC25A5 DSCR4 CXCL13 LST1 NOP14-AS1
ARHGAP35 CREB1 CLDN7 ADAMTS7 CENPS ALDH6A1 C10orf95 DHRS7B CHIC2 DEPDC5 CCDC40 BEX4 COMT CASP10 ANXA11 DHRS2 LINC00574 ESRRA RAB15 COL8A1 CPS1 EPS8L2 CCL19 BCLAF1 CDX4
GNA14 ASAP3 OPLAH E2F4 NTRK2 CNTLN NOLC1 AKR1C1 ARTN HHEX PRB1 PTK2B ATP2C1 ATXN7L1

Gene set: CPC001 HCC515 24H-rs 504393-10.0
